Gene list: CPC003 VCAP 24H-sch 442416-10.0
Species: Homo sapiens
Database: Enrichr library LINCS L1000 Chem Pert
Set type: genes differentially expressed after treatment with a drug or compound
Resource: https://clue.io/

Up-regulated or higher (132):
RNF167 SOS2 XK LAMC3 ATG4A GTPBP8 DECR2 PRR16 NPAS2 ITGB3 CEP76 PPFIBP2 KAT7 SNX11 BTBD7 STK38 OASL SLC25A4 KIAA0509 NUDT9 COCH MSX1 P2RX5 MYO1F VAMP1
GNAT1 ADAT1 ASB4 PATJ KATNA1 CCKAR HOMER2 RBCK1 IDH3A KLHL35 DNMT1 TAPBPL HS3ST3A1 GFUS FBXO24 LMO4 TAX1BP1 TNFRSF11B DEFB1 GNRHR FNDC3B MOG KCNK15 P2RY13 BCAR3
P2RY14 PRY PPP2R5D KDM4A AQP7 STK17A PPIA PPBP IL16 POU4F2 IL17RB TAFAZZIN PPP6R1 PRKCH KCNS1 PRKX KRT5 ALPK1 CAD COMMD8 KAZN ARHGAP22 KCNJ5 NOX1 CYP2C9
CCNB2 PYCR3 MEAK7 KLHL9 HNRNPH2 TM6SF1 MPP3 HMBS CDC42EP4 MPZL1 ASMTL KRT31 ABCC5 TRPM3 SYT11 TOMM34 KCNMA1 AP3S2 TAF6 IFT122 MYCBP LGI2 MVB12B GNA11 KHDRBS3
HAVCR1 COX7A2L SYNRG EPS8 POU3F2 CARD8 CNPPD1 APOF BICD2 P2RY2 TIMM8A MAGI1 TCTN1 CRBN HDGFL3 TM9SF1 CPD CREB1 SFRP1 CACYBP ASPN DLGAP2 NPRL3 NRXN2 HGD
CAST MMP2 TBC1D1 LGR4 MAU2 ARHGAP19 COL4A3

Down-regulated or lower (56):
- ABCF3 (ATP binding cassette subfamily F member 3)
- ADAR (adenosine deaminase RNA specific)
- AFF1 (ALF transcription elongation factor 1)
- AKR1C1 (aldo-keto reductase family 1 member C1)
- AMIGO2 (adhesion molecule with Ig like domain 2)
- ANXA11 (annexin A11)
- ATG3 (autophagy related 3)
- B4GALT7 (beta-1,4-galactosyltransferase 7)
- B9D2 (B9 domain containing 2)
- BABAM2 (BRISC and BRCA1 A complex member 2)
- BEX4 (brain expressed X-linked 4)
- BLK (BLK proto-oncogene, Src family tyrosine kinase)
- BMP7 (bone morphogenetic protein 7)
- BNIP3L (BCL2 interacting protein 3 like)
- BTC (betacellulin)
- CAPRIN2 (caprin family member 2)
- CASP10 (caspase 10)
- CASP2 (caspase 2)
- CBX8 (chromobox 8)
- CD33 (CD33 molecule)
- CDC5L (cell division cycle 5 like)
- CEP83 (centrosomal protein 83)
- CFLAR (CASP8 and FADD like apoptosis regulator)
- CLN3 (CLN3 lysosomal/endosomal transmembrane protein, battenin)
- CNTLN (centlein)
- CSHL1 (chorionic somatomammotropin hormone like 1)
- DPY19L2P2 (DPY19L2 pseudogene 2)
- EFCAB11 (EF-hand calcium binding domain 11)
- EIF3H (eukaryotic translation initiation factor 3 subunit H)
- EPAS1 (endothelial PAS domain protein 1)
- ESS2 (ess-2 spliceosome associated protein)
- ETV6 (ETS variant transcription factor 6)
- EVA1B (eva-1 homolog B)
- EXT2 (exostosin glycosyltransferase 2)
- EXTL1 (exostosin like glycosyltransferase 1)
- FAM163A (family with sequence similarity 163 member A)
- FEV (FEV transcription factor, ETS family member)
- FUBP1 (far upstream element binding protein 1)
- GAR1 (GAR1 ribonucleoprotein)
- HFE (homeostatic iron regulator)
- IGFBP1 (insulin like growth factor binding protein 1)
- KCNK10 (potassium two pore domain channel subfamily K member 10)
- LILRB3 (leukocyte immunoglobulin like receptor B3)
- LOC220594
- LSM14A (LSM14A mRNA processing body assembly factor)
- NALF2 (NALCN channel auxiliary factor 2)
- PLEKHJ1 (pleckstrin homology domain containing J1)
- POLD4 (DNA polymerase delta 4, accessory subunit)
- PRKACA (protein kinase cAMP-activated catalytic subunit alpha)
- RRN3 (RNA polymerase I transcription factor RRN3)
- SBSPON (somatomedin B and thrombospondin type 1 domain containing)
- SLC35F6 (solute carrier family 35 member F6)
- SPP1 (secreted phosphoprotein 1)
- YJU2 (YJU2 splicing factor homolog)
- ZSCAN18 (zinc finger and SCAN domain containing 18)
- ZSCAN2 (zinc finger and SCAN domain containing 2)
